# NFE2

Organism: Homo sapiens
Source: Harmonizome dataset LINCS L1000 CMAP CRISPR Knockout Consensus Signatures
Set type: gene perturbation
Association: gene-gene associations by differential expression of gene A following perturbation of gene B
Measurement: gene expression by L1000 assay

nuclear factor, erythroid 2.  (NCBI Entrez Gene Database, 4778)

Increased expression (250):
CXCL13, FIS1, MAP7, CCL19, DNAJA3, LTF, GCH1, PRKACB, CXCL9, ARPP19, CKS2, TXLNA, RHOB, JCHAIN, GZMA, CST7, GZMK, IDO1, GPX3, TXNDC9, PRKAR2B, APOBEC3B, SHTN1, LEF1, PLOD2,
PTP4A1, MAN2A1, DCLK1, FCER1A, GNG10, ADAMDEC1, MBL2, GNA11, TMEM158, PLXNC1, CD36, MOCOS, RBM3, MICU2, TOX3, LGALS2, RAD23B, SLC26A3, TBC1D9, CCN3, CD164, RCHY1, RNF6, BCL11B, IL7R,
REEP1, DCT, SEC23A, CLU, BIRC3, CPB1, CD52, YME1L1, NVL, TRIB2, CLC, LAMP2, ADH1B, CASP7, LUM, SOCS1, C1S, ENPP2, AMD1, LGALS3BP, SLC5A6, ARG1, CD8A, PCK1, GPR18,
CAMK2N1, SLC25A46, PLA1A, DEGS1, TMX1, RFK, MMP9, ENO2, CD2, SMPDL3A, ACTN1, PMEL, RAB38, GAL, ISCA1, PPP2R3C, OSTM1, RUFY3, SPTSSA, MAD2L1, HOMER2, LXN, TSC22D1, LTB, NEFH,
ENPP4, PDCD10, ITGAE, TSC22D2, MEP1A, FGL2, CEACAM1, OLFM4, ACSL1, GYG1, PRKCZ, BEX3, PRG2, PHACTR2, MS4A1, AKAP11, LGALS13, PDHX, SYNGR3, TMEM14B, CALML5, FTH1, ORC4, CLGN, COL4A5,
FCER2, CAPZA2, NR4A2, CD19, EHF, ANXA3, FABP1, CST3, BANK1, UBP1, PFDN4, RAPSN, TMEM38B, RCAN2, MTA1, CILP, POLR1D, LRIF1, NINJ2, FAM30A, AIM2, TPSAB1, HNRNPH2, CPA3, MS4A3,
HNMT, IL18, CITED2, EREG, SNX10, FBLN1, PAX5, TRAF5, BST2, SIDT1, SOX9, SLC3A1, CA2, LIN7C, YTHDF3, DHDDS, PRKCB, FNDC3A, CHI3L1, CAAP1, EPCAM, IGFBP1, TYR, NPY1R, GLS,
FCMR, NUSAP1, PRDX2, ALDH1A1, EIF1B, AZGP1, CD79A, CCNB1IP1, MSL2, C1D, VCAM1, ASNS, IL2RB, ATP2A3, SERPINF1, ATP8A1, RAB32, RAB7A, CCR7, EEF1E1, IPO5, GEM, SEMA4D, SVIL, LRRC15,
PTGDS, TMEM165, NDN, ALG5, CHGA, TRIM37, DSC1, PMP22, PDLIM7, C1R, NAV2, ITGA7, LYST, SHOX2, HTATIP2, INSM1, WTAP, TRMT5, PSMD14, CCL8, AP1AR, AP1M2, RACGAP1, SKIC2, CHAC1,
FYB1, CGA, KDELR2, RBX1, DBF4, PTPN22, MARCHF7, TOGARAM1, NR4A1, GOLGA4, MAPK6, PDPK1, LAPTM4B, AKAP7, UGCG, NSL1, GRSF1, LIMA1, SRRM1, CST4, CEACAM8, AKR1B1, TENT5C, ETFB, RBM47

Decreased expression (249):
MT1E FEZ1 XPO7 HS2ST1 RNASET2 TNNT1 ADIRF KRT5 KRT14 MAGEA3 PELI1 GNAS SRGN TRIM29 NUDT9 MRC2 SPRR3 MT1F KRT15 DKK1 SMAGP SLPI DOK5 FGFBP1 PLLP
MT1HL1 TMEM100 MUC16 CRYBG1 MNAT1 CYP4B1 SPARC ANXA1 CLDN10 DAXX GSTP1 LRP4 MT1H EPS8L1 MBOAT7 AHNAK ID1 PODXL BPGM UPK1B DSG3 SCGB1A1 COG7 HTRA1 NT5E
COL5A2 KCNJ16 KCTD12 MUC4 S100A11 AQP1 TACSTD2 MAL CSTA FXYD5 S100A8 PTHLH MT1X GPX7 KCNJ15 RAPGEF5 TSPAN3 HK1 PTN MSLN MGP HEY1 PNMA8A GYPC LAMC2
IFI27 PAN2 ID3 KLK10 ITM2C BGN SYT17 PABPC4 DHRS2 POSTN ELF3 RAB15 ZNF185 ACTA2 MX1 MT1G SFTPC ZW10 SERPINA1 NPIPB3 CLTB SASH1 SERPINB2 METRN ANXA2P2
HOMER1 KRT7 INAVA PTPRN2 S100A10 FCGBP VCAN ZBED2 FAM107A TMT1A GABRP S100A9 SERPINB5 MDFIC KRT13 LAMB1 SUSD4 LTBP2 FABP5 LZTS3 ADGRL2 FGFR3 GRB7 OLFML3 POGLUT2
CLDN5 SHB HOMER3 LMCD1 MUC5AC TRPS1 IK AQP3 DDAH2 POPDC3 JAM2 TP53I3 AQP4 CRABP2 PTPRD SFTPA2 SLC2A10 CALB1 CX3CL1 INHBA CTSD EPB41L1 NEBL XIC RGCC
PFKFB3 CSRP3 SCRG1 PAMR1 EMP2 PPP1R3C FKBP5 MT2A ZNF423 ST6GAL1 SIRT3 CD200 HYAL1 CFAP20 RPS6KA2 ADD3 GLUL TWIST1 CSRP2 ANPEP PTDSS1 ATRN BAMBI SCPEP1 ANXA6
DEFB1 ZNF706 SATB2 PRKCA COL1A2 SEMA5A PCTP FGF1 FGFR4 BCAT1 ASXL2 MBD2 UBFD1 EYA2 WNK1 LAMP5 B4GALT5 ZC2HC1A UBE2H CHST7 ZFP36L2 NUDT11 IGFBP2 SYT1 P3H4
EFEMP1 LMO2 TRAK1 DPYD MMP10 TPBG SEC14L1 HIP1 XYLT1 OAS2 PLXNA1 LGALS3 MAGEA12 CUEDC1 ARRB2 CHODL ISLR PRPSAP1 OXTR CYRIA EMP1 DHRS9 FLRT3 EPRS1 BLTP2
FOXD1 NCAN BLNK MMP19 CEACAM5 CFI WNT5A CFDP1 VSNL1 CCN2 TCF21 ZNF395 SERPINA5 CA12 GSS RGS4 FLI1 CRELD2 COLEC12 MBOAT2 LGALS1 GJA1 WNT5B SLC16A5

Link: https://ncbi.nlm.nih.gov/gene/4778
